Organism: Homo sapiens
Source: Enrichr library LINCS L1000 Chem Pert Consensus Sigs
Set type: genes differentially expressed after treatment with a drug or compound
Resource: https://maayanlab.cloud/sigcom-lincs/#/Download

Up-regulated or higher (241):
DENND1B MLLT11 BEX1 SFN CD44 EAPP ZW10 DUSP5 ADORA2B FOSL1 DNAJB9 GAL SLC3A2 PTX3 TMEM176B RSL24D1 GAREM1 GHITM IL6 PCK2 CD248 TXNRD1 KLF4 SLC2A1 PSMA1
DCLK1 KRT19 PLPP3 ADGRG2 MTHFD2 HMOX1 AK4 ATF3 EGR3 JMJD6 MLF1 HSP90AB1 DNAJA1 SPAG9 CLTC NTRK2 TPD52L2 PIGP EPS8 RAP2B VEGFA MXI1 HSPA1A YWHAH HERPUD1
PCSK6 SLC38A2 PDGFC DNAJB6 SMAGP GADD45A SLC22A4 DIAPH2 CHAC1 TCTA SPTLC2 TGFBI LANCL2 KLF2 LHFPL2 SQSTM1 KYNU DNAJB2 AKR1C1 CD163 STC2 GCLM KIF14 PEG3 PIR
IER5 TSPAN7 CHP1 S100A10 MPHOSPH6 GABPB1 BAG2 KCMF1 EIF3G CHORDC1 SLC7A11 APOBEC3B TUBB2A PTP4A1 FGF13 EIF5 ASNS SPRED2 CCDC59 GULP1 MAFB SYT1 NELL2 PDCD10 ITFG1
OSER1 DDX10 CHST2 PTPN2 UPP1 DNAJB4 NAXD TRIB3 CACYBP RAD23B TMT1A STEAP1 HIRA SERPINH1 TGIF1 TOMM34 DNAJB1 CBR3 SPRR3 CTH TRIB2 DOCK10 S100A2 BCL2L13 RHOC
COL6A2 TFPI GABARAPL1 CLDN10 BCAT1 ARC RIDA LRIF1 ALDH3A1 STK24 UBFD1 ATP6V1C1 MAFG GBE1 ZG16 SNX3 AKR1C2 PDGFA SMYD2 P4HA2 OAZ1 SATB2 EIF2S2 BPIFA1 HSPD1
RGS4 CEMIP DOK5 CXCL13 NQO1 AGO2 HSPH1 PSAP ABHD4 PCOLCE MDK CD55 AGAP1 CD200 EPHX1 TNFRSF11B PRR7 ABHD5 ABCC4 KEAP1 HSP90AA1 AKR1C3 IL10RA ATF4 CA2
AKR1B10 ODC1 CBS MS4A6A PENK INHBE RAP2A ECPAS SHMT2 PTS MTMR2 TRIB1 AHSA1 FTH1 MT1M SLC1A5 SMAP1 DDIT4 FGF2 NEFM PLK2 PMAIP1 XPOT CTSL UGDH
IFRD1 WSB2 PPP1R15A ITCH PSAT1 ME1 PHLDA1 VCAM1 DLK1 HSPA6 BAG3 ATP2B1 HTATIP2 EIF3J CAPN2 MAPKAPK5 SULT1A1 PRNP IRS2 STEAP3 REEP5 IGF2BP2 DDIT3 MYC GAB2
PMP22 TMEM176A BTG3 ASXL2 GLRX3 UCHL1 CEBPG MRPL18 UFD1 HSPA8 VAPA SPR STAR SPRY2 NUPR1 ASS1

Down-regulated or lower (249):
ABAT ABLIM1 ACSL1 ACTG2 ADA ADARB1 ADGRG6 AGR2 AHNAK2 ALDH1A1 ALDOB ALOX15B ALOX5 ALOX5AP AMD1 ANOS1 ANXA3 AOX1 APMAP AQP3 AR AREG ARHGDIB ARHGEF3 ARMCX2
ASCL1 ASPN ASRGL1 ATP2A3 ATP8B1 BASP1 BCHE BLNK BMI1 C3 CALD1 CAMK2N1 CASP2 CCNF CD74 CDC20 CDR2L CEACAM1 CEACAM6 CELSR1 CILP CNP COL4A3 COL4A5 COL4A6
CPA3 CPM CRIP1 CTSG CXCL1 CXCL5 DACH1 DDX60 DES DIP2A DUOX1 DUOX2 ECM1 EPN2 EPS8L2 ERBB3 ESR1 F2R FAM107A FBLN1 FBN2 FBXL2 FBXW12 FEN1 FHL1
FOXF1 FUBP1 GALNT7 GBP1 GCA GINS1 GNB5 GNPTAB GOLGA8A GOLGA8H GPD1L GPM6A GPSM2 GPX3 GRIA2 GSDME GSTM3 GUCY1A1 HAUS2 HBB HERC5 HERC6 HES1 HHEX HLTF
HMG20B HOPX HOXA5 HSD17B6 IFI44 IFI44L IFI6 IFIT1 IFIT3 IFITM1 IFITM2 IFITM3 IFT57 IGF1 IKBKE IL18 IL1A IL33 INPP5A ISG15 KANK1 KCNK3 KLK10 KLK11 KRT7
LAMB1 LCN2 LGALS1 LGALS3BP LIPG LMO3 LRIG1 LRRC17 MAP7 MARCKS MARCKSL1 MEIS1 MFNG MGLL MINDY1 MLEC MSRB2 MX1 MXRA5 NAT1 NAV2 NBEAL2 NEK2 NFIB NFKBIA
NHERF1 NPIPB3 NR2F1 NTM NUP85 OLFM4 OPHN1 OSBPL10 OXA1L PALLD PBX1 PCNA PCP4 PDCD4 PDE1A PDLIM3 PDZRN3 PEG10 PHACTR4 PILRB PLA2G7 PLIN1 PLN PLXNB1 PMEPA1
PNMA8A PON3 PPP2R5E PRKCD PRR11 PRSS21 PTCH1 RAB11FIP1 RASSF2 RBPMS REG3A RERE RFC3 RGS13 RPS6KA1 RRBP1 SCD5 SCEL SCNN1A SERPINB2 SERPINB7 SFRP1 SFRP4 SH3BGRL SLC2A5
SLC44A4 SMARCA1 SOX4 SPARC SPOCK1 SPON1 SRPX ST3GAL5 STON1 SULT1C2 SVIL TACC1 TACSTD2 TCIM TFEB TFF1 TFF3 TFPI2 TGFBR3 TIMP3 TKTL1 TM4SF1 TM9SF3 TMC5 TMCC1
TMEM164 TMEM63A TMPRSS3 TNFSF10 TNS3 TOP2A TPCN1 TPD52 TPM2 TRIM22 TSPAN12 TXNIP VIM VNN1 VTCN1 WFDC1 WLS ZBED2 ZDHHC11 ZEB1 ZNF160 ZNF611 ZNF652 ZNF721

Gene set: CVF-SUMO-7
